# LJP008 HT29 24H-GSK-1059615-3.33

Organism: Homo sapiens
Source: Enrichr library LINCS L1000 Chem Pert
Set type: genes differentially expressed after treatment with a drug or compound
Resource: https://clue.io/

Up-regulated or higher (76):
PLCB4, IDS, CD55, TNFSF10, ACKR3, CCNG2, TOX, ARL6IP5, DAPK1, MFAP5, PROM1, TRIM2, YPEL5, PBXIP1, GOLGA8A, ANKRD10, OXTR, AKR1C3, MVP, NRIP1, HLA-F, CTSA, HLA-G, GPNMB, FOXN3,
PIK3IP1, CLCN3, HLA-E, VIM, SLC6A8, IL17RB, IFI44L, STXBP1, SPINT2, CP, PLEKHA5, PDZK1IP1, MXI1, PRAME, ACBD3, FOXO4, TMSB15A, AMDHD2, RETREG1, RAP1GAP, TXNIP, BTG1, RABAC1, ERBB3, C14orf132,
OSBPL10, RNASE4, HDAC6, ANXA5, CLGN, LGR5, TFPI, SPINK1, NIPSNAP1, MAP2K5, SOX4, ATP2B1, PNMA2, HLA-B, ZNF274, CRELD2, SLC24A3, WDTC1, GABARAP, ERBB2, TUBA1A, KDM5A, CYFIP2, CRISP3, WDR45,
RABGAP1L

Down-regulated or lower (53):
ADM, ALDH1A3, ATG3, BIRC5, BOP1, C1QBP, CCNA2, CDC20, CDK1, CXCL12, CYTL1, DHRS2, DLC1, EFEMP1, EREG, ESRP1, FABP5, FN1, FOSL1, FSCN1, GINS2, GJA1, GRWD1, HOXB7, HPRT1,
ID3, IGLL1, KCTD12, KLK10, KLK6, LEF1, LPAR1, MCM4, MYO1B, NAMPT, NAT1, NEFH, NR2F2, NTS, PDLIM1, PHLDA1, PLK1, POLE2, PRKCH, PSTPIP2, PXMP2, S100A9, SCG5, SLC7A5, STK17A,
THY1, UBE2C, UPP1
